Organism: Homo sapiens
Source: Harmonizome dataset NIBR DRUG-seq U2OS MoA Box Gene Expression Profiles
Set type: drug perturbation
Association: gene-drug perturbation associations by differential expression of gene following drug perturbation
Measurement: gene expression by RNA-seq

Increased expression (3):
- MT1E (metallothionein 1E)
- SELENOW (selenoprotein W)
- NME1 (NME/NM23 nucleoside diphosphate kinase 1)

Decreased expression (1):
MAGED1

Set: BA-92-YC70_1uM
Dose=1uM, Temozolomide (Novartis, 5394)
Link: https://pubchem.ncbi.nlm.nih.gov/compound/5394
